# SAA1

Organism: Homo sapiens
Source: Harmonizome dataset LINCS L1000 CMAP CRISPR Knockout Consensus Signatures
Set type: gene perturbation
Association: gene-gene associations by differential expression of gene A following perturbation of gene B
Measurement: gene expression by L1000 assay

serum amyloid A1. This gene encodes a member of the serum amyloid A family of apolipoproteins. The encoded protein is a major acute phase protein that is highly expressed in response to inflammation and tissue injury. This protein also plays an important role in HDL metabolism and cholesterol homeostasis. High levels of this protein are associated with chronic inflammatory diseases including atherosclerosis, rheumatoid arthritis, Alzheimer's disease and Crohn's disease. This protein may also be a potential biomarker for certain tumors. Alternate splicing results in multiple transcript variants that encode the same protein. A pseudogene of this gene is found on chromosome 11.[provided by RefSeq, Jun 2012] (NCBI Entrez Gene Database, 6288)

Increased expression (243):
S100P, GAPDH, KRT14, MX1, IFIT1, KRT7, TM4SF1, TACSTD2, SLPI, CCN2, RGCC, IFI6, PERP, SERPINA1, KRT17, GNAS, ISG15, G0S2, ANXA1, IFI27, IFI44L, TRIM29, XIC, NEBL, AZGP1,
CEBPA, IPO13, IFI44, FN1, SCGB2A1, IFIT3, CEACAM6, SCGB2A2, SGK1, HSPA1A, DKK1, OAS1, ANXA3, LCN2, ID4, ALOX5, INHBA, GPRC5A, OAS3, CCNA2, ECM1, KRT23, S100A11, INHBB, MT1F,
CRYAB, KLK10, TM9SF3, MT1E, LAMC2, LGALS3BP, KCNJ16, SERPINA5, APOD, GLOD4, TCN1, SPR, SCGB1D2, IL1RN, MAMLD1, SERPINB5, SAMD4A, MT1G, SOX9, ID3, ZBED2, MT1H, MET, LTF, KRT5,
SORBS2, INAVA, SCD5, HSPB8, IRS1, PLAAT3, MBD1, RRAGD, MAP7, AMOTL2, LEF1, KRT16, CXCL8, PXDC1, SCPEP1, GJA1, EIF6, MIR22HG, CYTL1, JAG1, DHRS2, CDKN1A, RNF128, EFNA1, MT1X,
SPRR1B, VEGFA, BHLHE41, PPARG, GALNT3, CRISP3, ABAT, MT1HL1, TIMP1, LYPD3, SPRR3, CHST15, S100A8, NFATC3, QPCT, IRF7, HSPA6, PLK2, POLR2D, EPS8L2, TNFRSF10B, MAP1LC3B, AKR1C2, NT5E, CASP10,
LAMB3, SAT1, ADGRG2, PEG10, KRT6A, MMP7, BAMBI, ADIRF, OAS2, CHD7, CDA, DOCK9, KRT6B, PHLDA1, RELB, STAT1, MKNK2, OPHN1, BST2, S100A9, TENT5A, CSTA, LRP4, HERC6, F5,
PARP12, HMOX1, GREB1, DSG3, RND3, NT5C2, MAP7D1, MSLN, CST1, LIPG, ESR1, SSR4, GRN, CSRP2, ABLIM1, PLLP, EMP1, TMEM100, AKR1C1, ADAM8, TNFSF10, TUFT1, MSX1, SLC31A2, AREG,
DEFA4, TSPO, KRT15, CUEDC1, FAM107A, ZMAT3, MAFB, WWC1, DYSF, KRT81, THBS4, STK26, TNFRSF12A, AQP3, COL5A2, TGFA, MT1M, HIP1R, NEU1, DNAJC12, TAP1, MXRA7, SIRPA, EPCAM, SLC1A1,
STC2, MYOF, CRK, CES1, DDX21, SP100, PELI1, KCNJ15, SLC7A5, SPATS2L, FYN, CAV2, MT2A, PILRB, CEACAM1, ACTA2, TAGLN, ACSL1, CAPG, SPRR1A, IRS2, ZNF185, IFITM1, S100A12, EDN3,
H2AC6, COBL, TIMP3, S100A2, S100A10, BGN, IER5, CPS1, DNAJB2, CPM, MYO1B, RNASET2, CYP4B1, A2M, ZC3HAV1, NOLC1, RRAGC, BAG3

Decreased expression (231):
CHEK2, AKR7A2, ARPP19, PRKAR2B, RPS4Y1, PUF60, PTK2, CARMIL1, AKR7A3, ADAMDEC1, LAMA4, KDM5D, CLCA1, ABCC4, PLA2G2A, KIF20A, EIF1AY, UGT2B17, LAPTM4B, CSRP3, FABP1, COL4A5, IGFBP2, PLAGL1, RNASE1,
SI, DCXR, DPYD, SAMSN1, ADH1C, ALDH1A2, BCHE, CNN3, TFPI, PLS3, ENO2, CDH3, SNCA, TFF3, PSIP1, MEIS2, SRD5A1, OGFOD3, SLC26A3, SELENBP1, CASP1, LOX, THBS1, AMMECR1, CFH,
PRDX2, LMNB1, LGALS13, GNG11, MRPS2, GANAB, HPGD, DLGAP5, ANO10, HOXB6, XK, NUCKS1, FCGBP, BNC2, ZG16, ENPP2, RANBP1, RARRES1, CAPZB, SEMA4C, SLC16A1, ALDH6A1, SUCLG2, GATM, ASPH,
DHRS11, SLC3A1, CHP2, DNMT3A, REG3A, ATP1A1, NID1, SLIT2, SST, EFEMP1, PIR, MOXD1, OIP5, PLTP, LTBP1, RCAN1, CYP1B1, PTGER4, PLXNC1, FOXF1, INSIG1, SPC25, TRMT5, TMEM14B, LANCL1,
STMN2, GTSE1, WSB2, CXCL9, CYB5A, MS4A12, HMGN2, TOX3, PCK1, RAD23B, NDN, ERLIN2, CD40, GUCY1B1, C1R, FBXO5, VCAM1, OLFM1, SEC23A, DEPP1, NTS, PSRC1, DIPK1A, GPAA1, IL7,
SPINK5, NRN1, SFRP1, IGF2BP3, SNX11, CCNB2, GRAMD4, IDO1, CYFIP1, TYRP1, GUCY1A1, DDOST, RAI14, RPA3, SLC6A8, TOX, MCTP1, TTC28, KANK2, PMP22, SRSF1, EPHX2, TMEM158, TMEM106C, DEFA6,
CD36, TMOD1, SYBU, ADH1B, MMP12, GPM6B, ACOT7, RHOA, PRKACB, HMGN5, DEFA5, HDAC1, REG1A, PGC, SUB1, BNIP3L, MEP1A, PRKCB, GREM1, GCA, AP1S2, MUC2, HMMR, MOCOS, ANO3,
EREG, DENND1A, NBL1, RPS5, IL13RA2, TMX1, AK4, MMP9, PARPBP, TXNIP, SLC25A24, RTN1, SPINK4, WT1, ZBTB18, FAM3C, RCAN2, SUV39H1, CENPM, IARS2, KIAA0930, PSMD10, DST, UGT2A3, IGFBP1,
FABP6, EXTL2, MNDA, SERPINI1, APOC2, NES, ITGA4, FGL2, HOXA5, HTRA1, SPTSSA, ISL1, AARS1, DDX3Y, ECI2, DNAJA3, SRGN, RBM3, ENO1, NEIL3, RNF130, NVL, EIF3D, GCG, ADM,
HILPDA, GARS1, ADORA2B, TIMM9, B3GNT1, KDELR3

Link: https://ncbi.nlm.nih.gov/gene/6288
